CPC002 HA1E 6H-orphenadrine hydrochloride-10.0
Homo sapiens, Enrichr library LINCS L1000 Chem Pert

Set type: genes differentially expressed after treatment with a drug or compound
Resource: https://clue.io/

Up-regulated or higher (66):
- ACD (ACD shelterin complex subunit and telomerase recruitment factor)
- AKR1C3 (aldo-keto reductase family 1 member C3)
- ALDH6A1 (aldehyde dehydrogenase 6 family member A1)
- ATP2B2 (ATPase plasma membrane Ca2+ transporting 2)
- BOP1 (BOP1 ribosomal biogenesis factor)
- BRD3OS (BRD3 opposite strand)
- C8A (complement C8 alpha chain)
- CALHM2 (calcium homeostasis modulator family member 2)
- CBLL1 (Cbl proto-oncogene like 1)
- CCL5 (C-C motif chemokine ligand 5)
- CD4 (CD4 molecule)
- CRK (CRK proto-oncogene, adaptor protein)
- CRX (cone-rod homeobox)
- CRYGA (crystallin gamma A)
- CRYGB (crystallin gamma B)
- CRYGC (crystallin gamma C)
- DTNA (dystrobrevin alpha)
- DYNLT3 (dynein light chain Tctex-type 3)
- EHMT1 (euchromatic histone lysine methyltransferase 1)
- ENTREP3 (endosomal transmembrane epsin interactor 3)
- FBLN2 (fibulin 2)
- FBXO9 (F-box protein 9)
- FSD1 (fibronectin type III and SPRY domain containing 1)
- GMFB (glia maturation factor beta)
- GPNMB (glycoprotein nmb)
- GRIK1 (glutamate ionotropic receptor kainate type subunit 1)
- H2BC8 (H2B clustered histone 8)
- HAVCR1 (hepatitis A virus cellular receptor 1)
- HNRNPR (heterogeneous nuclear ribonucleoprotein R)
- HUNK (hormonally up-regulated Neu-associated kinase)
- IGHM (immunoglobulin heavy constant mu)
- IGHMBP2 (immunoglobulin mu DNA binding protein 2)
- IKZF1 (IKAROS family zinc finger 1)
- INO80B (INO80 complex subunit B)
- ITCH (itchy E3 ubiquitin protein ligase)
- ITGB8 (integrin subunit beta 8)
- KAT8 (lysine acetyltransferase 8)
- KDM5B (lysine demethylase 5B)
- KLHL9 (kelch like family member 9)
- LOC100507009
- MAPK14 (mitogen-activated protein kinase 14)
- MARS1 (methionyl-tRNA synthetase 1)
- NCAPD2 (non-SMC condensin I complex subunit D2)
- NFKBIB (NFKB inhibitor beta)
- NPDC1 (neural proliferation, differentiation and control 1)
- NSUN6 (NOP2/Sun RNA methyltransferase 6)
- NUDT21 (nudix hydrolase 21)
- NUP214 (nucleoporin 214)
- OGT (O-linked N-acetylglucosamine (GlcNAc) transferase)
- PI3 (peptidase inhibitor 3)
- PPP1R7 (protein phosphatase 1 regulatory subunit 7)
- PRAMEF11 (PRAME family member 11)
- PRDM16 (PR/SET domain 16)
- PROM1 (prominin 1)
- PRPF18 (pre-mRNA processing factor 18)
- RBKS (ribokinase)
- SASH3 (SAM and SH3 domain containing 3)
- SMYD3 (SET and MYND domain containing 3)
- TAF11 (TATA-box binding protein associated factor 11)
- TBC1D1 (TBC1 domain family member 1)
- TGM2 (transglutaminase 2)
- TNFRSF11B (TNF receptor superfamily member 11b)
- TOR1AIP1 (torsin 1A interacting protein 1)
- UCP3 (uncoupling protein 3)
- ZNF10 (zinc finger protein 10)
- ZNF451 (zinc finger protein 451)

Down-regulated or lower (38):
ACOX1, ACVR2B, ACVRL1, ADA, ADCY2, ADCY3, ADSS2, AKR1C1, APEH, APOC1, APOC4, ARID1A, ARPP19, ASGR2, ATG3, ATXN1, ATXN7L1, BRCA2, CACNB1, CAMSAP1, CD27, CHRD, COCH, CPNE6, CREB1,
CYP17A1, CYP4F11, DENND3, DNAJB5, DNAJC9, EEF1D, EIF1AX, FAM163A, IDH1, L1TD1, NALF2, NRG1, PPP1R17
